Organism: Rattus norvegicus
Source: Enrichr library DrugMatrix
Set type: genes differentially expressed in rat or human cells and tissues after a compound
Resource: https://ntp.niehs.nih.gov/drugmatrix/

Up-regulated or higher (302):
Hrg, Rps5, Zfp189, Sap30bp, Mst1, Osbpl9, Clk4, Sypl1, Akr1d1, Serpina3m, Tat, Rps17, Rbbp7, Apoa5, Nipsnap1, F10, Mrps12, Acsl4, Trpm7, Nudt4, RGD1565157, UGT1A6, Nme1, Adora3, Ugdh,
Prdx1, Perp, Bltp1, Gdi2, S100b, Selenow, Ece1, Glod5, Tram1, Ctsc, Eif3h, Gmppa, Sparc, Rpl10, Fmc1, Klkb1, Ythdf3, Rnase4, Hnrnpm, Rpl23, Cpt2, Sult1e1, Cyp3a18, Ppa1, Xpo1,
Alb, Dmac1, Atp5f1c, Gsr, Gc, Ifrd1, Uqcc2, Cyp7a1, Acss2, Srd5a1, Mrpl16, Atp5po, Pitrm1, Slc2a2, Rps11, Dhtkd1, Slc22a18, Sdc2, Rrp7a, Pemt, LOC120101643, Ndufb5, Ctdsp1, Serpind1, Abhd14b,
Marchf6, C1qbp, Arf4, Clpx, Chpt1, Washc3, Commd6, Plbd1, Hspe1, Rnf128, Mrpl53, Kcna2, Atraid, Sult2a1, Lmf2, Pgls, Rnls, Aldh6a1, Tcp1, Pnp, Hsbp1, Rpl6, Mtss1, Rack1, Emc10,
Pah, Mal2, Bola3, Hibadh, Tmed10, Pfkfb1, Mgmt, Hsd17b12, Rps19, Slc10a1, Cyp2c22, Hadhb, Dram2, Uqcrh, C17h6orf62-ps1, Uba2, Cldn3, Pgrmc1, Tm9sf2, Zfp354a, Map4k3, Pnpla2, Kgd4, Cth, Kdelr2,
Dnajc15, Tsku, Tmed7, Aadac, Ndufb11, Degs1, Slc40a1, Adtrp, Mtx2, Pef1, C1galt1c1, Mvd, Nlgn2, Pawr, Hadh, Lmbrd1, Rps8, Ang, Slc39a8, Kctd6, Cpeb4, Cox7b, Erlin1, HIAT1, Polg2,
Ola1, Cltc, Vegfa, Fetub, Rpl12, St3gal6, Acly, Son, Masp2, Cstb, Il6r, Selenop, Phb2, Pnrc2, Sc5d, Slc27a2, Cyp1a2, Pon2, Hsd3b7, Comt, Dusp2, Timm13, Mrps30, Hnrnpk, Alas1,
Atp5mf, Ubl3, Fbxw5, Rpl32, Apoo, Adhfe1, Rps6, Kat2b, Pck1, Ephx1, Lcat, Selenof, Vps29, Aldh3a2, Avpr1a, Ctsl, Smim7, Rps15, Ndufb8, Atp1b1, Cyp51, Htra1, Cyb5a, Rpl29, Rps20,
Bet1, Mdh2, Vkorc1, LOC302085, Emc2, Trappc13, Ankrd13c, Zfand6, Tent2, Ndufa3, Cyp2c6, Dcxr, Mfsd2a, Cdk9, Rpl10a, Atp5f1d, Cyp3a23-3a1, Calm2, Rpl39, Sqor, Rnpc3, Fads1, Glyatl2, Cog2, Cxcl9,
Lypla1, Uqcrc2, Os9, Acox2, Fndc3a, Pgcka1, Scp2, Nr1h4, Tsc22d3, Irak1, Crot, Cdkn1a, Fahd2a, Churc1, Prodh2, Gspt1, C5l1, Herpud1, Akr1c14, Msmo1, Fmo3, Cept1, Tmem223, Aadat, Mpc1,
Atp5mc3, Unc5a, Cbfb, Rbm39, Tgoln2, Upb1, Ube2l6, Cdc50a, Acox1, Itpa, Rnf139, Dennd5a, Chmp5, Slc38a3, Rbp1, Lrp11, Tmem126a, Psmb3, G6pc1, Ppp1cb, Ninj1, Hebp1, Atp5f1a, Dpyd, Txn1,
Cmbl, Pkdcc, Ipo7, Zc3h15-ps3, Timm8a1, Prdx2, Ebp, Vdac2, Gstm1, Gsta3, Sar1b, Bcap31, Emc3, Fabp1, Mat1a, Afg3l2, Pecr, LOC679725, RGD1309362, Bsg, Plpp5, Srsf11, Acadm, Nit2, Hmgcs1, Tmed2,
Cpt1a

Down-regulated or lower (298):
A2m, Abcf1, Acaa2, Acadl, Acads, Acadvl, Acy1, Adh1c, Adi1, Agxt2, Ahcy, Aif1, Akr1a1, Alas2, Alcam, Amacr, Anapc2, Apcs, Apoa1, Apoc1, Apoe, Arap1, Arf5, Asgr1, Asic3,
Atp2b1, Atp5mc1, Baat, Babam2, Bcas2, Bkgd, Btg2, C13h1orf115, C18h18orf32, C3, C4bpb, C9, Ca3, Ca5a, Canx, Cavin3, Cbs, Ccl6, Cd302, Cd63, Cdc42, Cdh17, Cdipt, Cdo1, Ces1c,
Cfi, Chst10, Cideb, Cisd1, Clec4f, Clp1, Clu, Cops9, Copz1, Cp, Cpb2, Cpn1, Cpq, Creg1, Crym, Csad, Csrp1, Cxcl1, Cxcl12, Cxxc5, Cyp2a2, Cyp2c11, Cyp2e1, Cyp4f6, Ddc,
Ddx24, Ddx6, Decr1, Desi2, Dmgdh, Dnajb9, Dnajc3, Dus1l, Dusp3, Dynll2, Echs1, Eci3, Eef1b2, Eef2, Ei24, Eif5, Enpp3, Ephx2, Esd, Etfb, Ethe1, Exosc4, F5, Fabp7, Fads2,
Fasn, Fcgrt, Fcna, Fgb, Fh, Fmo5, Fos, Ftcd, Fth1, G0s2, Gadd45a, Gadd45gip1, Galnt2, Gchfr, Gda, Ghdc, Glul, Gnmt, Gpat4, Gsta2, Hacl1, Hal, Hao2, Hdac1, Helz2,
Hp, Hsd17b2, Hsd17b6, HSD3B, Hspa5, Hspa8, Hspb8, Ibsp, Ier2, Inhbe, Inmt, Insig2, Irf2bpl, Isca2, Itih3, Itih4, Ivd, Jun, Khk, Kmo, Kmt2b, Laptm4b, Larp4b, Ldha, Ldhal1,
Ldhd, Lipc, Lman1, LOC366772, Lrp1, Lrp6, Lrpap1, Macrod1, Mag, Manf, Mbl1, Mcrip2, Med1, Mgst1, Micos10, Mpnd, Mpst, Mrfap1, Mrpl18, Mrpl28, Mrps23, Mrps35, Mrps5, Mrps7, Mtarc1,
Mterf4, Mxd4, Nap1l4, Ndufa5, Ndufb7, Net1, Nfe2l2, Nherf1, Nit1, Nme2, Nme3, Nr1h3, Nrep, Nt5e, Orm1, P4hb, Pabir1, Papola, Park7, Pccb, Pdia3, Pdia4, Pfdn1, Pgap2, Pgap6,
Pgk1, Pigr, Pitpnb, Pklr, Plg, Plpp3, Pmm2, Pmpca, Pmvk, Pon1, Popdc2, Ppp1r3c, Prdx4, Proc, Prph, Psma4, Psma6, Psmb7, Psmc2, Psmd3, Psmd4, Psme2, Pts, Pxmp2, Rab11a,
Rab29, Rab38, Rai14, Rarres2, Rcl1, Retsat, RGD1563521, Rida, Rpp14, Rrbp1, S100a16, Sars1, Sdf2l1, Sdhb, Sdhd, Sec11c, Secisbp2l, Selenbp1, Serp1, Serpina10, Serping1, Sert1, Slc22a1, Slc25a25, Slc25a30,
Slc34a2, Slc39a4, Slc6a13, Smad5, Smim14, Smpdl3a, Snw1, Sod1, Sod2, Spcs3, Srrm2, Stac3, Stap2, Sult1a1, SULT1C1, Sumo3, Swi5, Tacr1, Tagln2, Taldo1, Tfg, Tm9sf1, Tmem14c, Tmem176a, Tmem205,
Tprg1l, Tpt1, Trim27, Trir, Tsc22d1, Tsen15, Ttc1, Ttc13, Ttn, Tubb4b, Ube2b, Ubl4a, Ugp2, Ugt2b15, Urah, Use1, Uso1, Utp3, Vps51, Vtn, Wbp1l, Yrdc, Zfp36l1

Set: Granisetron-175 mg/kg in Water-Rat-Liver-5d
